BRD-K87904882_chelerythrine chloride_A375_24_h_3.33_um
Homo sapiens, Harmonizome dataset LINCS L1000 CMAP Signatures of Differentially Expressed Genes for Small Molecules

Set type: small molecule perturbation
Association: gene-small molecule associations by differential expression of gene following small molecule perturbation
Measurement: gene expression by L1000 assay

Increased expression (58):
PHGDH ID4 SLC7A1 CD55 1060P11.3 SERPINA1 DEPTOR SARS1 ZW10 CHAC1 HERPUD1 SHMT2 WARS1 MTHFD2 TAGLN NR3C1 FAS GAB2 TCTN1 TXNRD1 SERTAD2 S100P WNT5A TNFRSF11B SHC1
RRP12 NR4A2 EGR1 IL6 HMOX1 PIR CTH CSRP1 DDIT3 E2F2 DHRS2 CCN1 STC2 DLK1 GCLM GCLC PPP1R15A CEBPB GPX2 SQSTM1 ARHGEF2 COBL MZB1 BIRC3 CCND1
XBP1 ASNS CITED2 LYN SLC7A11 BHLHE41 PYCR1 FOSB

Decreased expression (48):
CLTA, CA12, HOPX, CXCL14, TMEM97, RPS26, LAMB1, LAPTM4B, TUBA1A, MELK, SUCLG2, CDC42, TUBB, EBP, CD9, SPARC, SRGN, SERPINA3, CD320, PCP4, CCNF, CLCA2, GNAS, S100A8, GINS1,
STMN1, COCH, LGALS1, UBE2C, NPY, PBK, CDC20, DPYSL3, ATP1B3, NREP, RNASE1, CKS2, ARL6IP1, FABP5, PIK3R1, PRDX2, DLD, S100A10, SLC5A3, LRRC17, TOP2A, PPIC, RPS21
